CPC014 MCF7 24H-s1080-10.0
Homo sapiens, Enrichr library LINCS L1000 Chem Pert

Set type: genes differentially expressed after treatment with a drug or compound
Resource: https://clue.io/

Up-regulated or higher (61):
- ESR1 (estrogen receptor 1)
- ACTL7A (actin like 7A)
- MISP (mitotic spindle positioning)
- EI24 (EI24 autophagy associated transmembrane protein)
- INVS (inversin)
- ETF1 (eukaryotic translation termination factor 1)
- PNP (purine nucleoside phosphorylase)
- H2BC8 (H2B clustered histone 8)
- OASL (2'-5'-oligoadenylate synthetase like)
- CYP2A7P1 (cytochrome P450 family 2 subfamily A member 7 pseudogene 1)
- C6orf120 (chromosome 6 open reading frame 120)
- SIGLEC8 (sialic acid binding Ig like lectin 8)
- IFNA2 (interferon alpha 2)
- ODR4 (odr-4 GPCR localization factor homolog)
- ARHGAP22 (Rho GTPase activating protein 22)
- AURKA (aurora kinase A)
- ABCA5 (ATP binding cassette subfamily A member 5)
- SPINK2 (serine peptidase inhibitor Kazal type 2)
- LOC100499177
- ADRA1A (adrenoceptor alpha 1A)
- CHD4 (chromodomain helicase DNA binding protein 4)
- ITGAE (integrin subunit alpha E)
- BCR (BCR activator of RhoGEF and GTPase)
- C6orf15 (chromosome 6 open reading frame 15)
- NQO2 (N-ribosyldihydronicotinamide:quinone dehydrogenase 2)
- ABCA6 (ATP binding cassette subfamily A member 6)
- CARHSP1 (calcium regulated heat stable protein 1)
- ASRGL1 (asparaginase and isoaspartyl peptidase 1)
- FASTKD2 (FASTK mitochondrial RNA regulator 2)
- TAF1A (TATA-box binding protein associated factor, RNA polymerase I subunit A)
- AOX1 (aldehyde oxidase 1)
- FOXG1 (forkhead box G1)
- CAPN10 (calpain 10)
- RNF34 (ring finger protein 34)
- GLO1 (glyoxalase I)
- CD164 (CD164 molecule)
- BTN3A2 (butyrophilin subfamily 3 member A2)
- PPP2R5D (protein phosphatase 2 regulatory subunit B'delta)
- USP14 (ubiquitin specific peptidase 14)
- ATP2B3 (ATPase plasma membrane Ca2+ transporting 3)
- RAD50 (RAD50 double strand break repair protein)
- LHX1 (LIM homeobox 1)
- SPICE1 (spindle and centriole associated protein 1)
- AK2 (adenylate kinase 2)
- FRMPD1 (FERM and PDZ domain containing 1)
- ARID5B (AT-rich interaction domain 5B)
- CALM1 (calmodulin 1)
- NPHP4 (nephrocystin 4)
- GNL3L (G protein nucleolar 3 like)
- PLCE1 (phospholipase C epsilon 1)
- FBLN1 (fibulin 1)
- RBFOX1 (RNA binding fox-1 homolog 1)
- ARHGAP19 (Rho GTPase activating protein 19)
- COPS8 (COP9 signalosome subunit 8)
- NCK2 (NCK adaptor protein 2)
- CREB1 (cAMP responsive element binding protein 1)
- SNX3 (sorting nexin 3)
- KCNK1 (potassium two pore domain channel subfamily K member 1)
- ADH5 (alcohol dehydrogenase 5 (class III), chi polypeptide)
- NTRK2 (neurotrophic receptor tyrosine kinase 2)
- CEP76 (centrosomal protein 76)

Down-regulated or lower (73):
- BAD (BCL2 associated agonist of cell death)
- BTBD3 (BTB domain containing 3)
- ALOX12 (arachidonate 12-lipoxygenase, 12S type)
- CD7 (CD7 molecule)
- IL1B (interleukin 1 beta)
- PTPRC (protein tyrosine phosphatase receptor type C)
- ELMO1 (engulfment and cell motility 1)
- PPID (peptidylprolyl isomerase D)
- CD27 (CD27 molecule)
- PPIC (peptidylprolyl isomerase C)
- GUCA2B (guanylate cyclase activator 2B)
- STAT5B (signal transducer and activator of transcription 5B)
- MYL9 (myosin light chain 9)
- CNTLN (centlein)
- DAXX (death domain associated protein)
- BCAT2 (branched chain amino acid transaminase 2)
- BCAT1 (branched chain amino acid transaminase 1)
- ZNF83 (zinc finger protein 83)
- AP4S1 (adaptor related protein complex 4 subunit sigma 1)
- ZNF10 (zinc finger protein 10)
- CDC16 (cell division cycle 16)
- GNAS (GNAS complex locus)
- CHEK1 (checkpoint kinase 1)
- KIFBP (kinesin family binding protein)
- ADGRE3 (adhesion G protein-coupled receptor E3)
- SLF2 (SMC5/6 complex localization factor 2)
- ACTB (actin beta)
- BAHCC1 (BAH domain and coiled-coil containing 1)
- EED (embryonic ectoderm development)
- COA1 (cytochrome c oxidase assembly factor 1)
- ATP5MJ (ATP synthase membrane subunit j)
- BMP15 (bone morphogenetic protein 15)
- PIK3R3 (phosphoinositide-3-kinase regulatory subunit 3)
- AHCYL2 (adenosylhomocysteinase like 2)
- LAGE3 (L antigen family member 3)
- DR1 (down-regulator of transcription 1)
- OR10J1 (olfactory receptor family 10 subfamily J member 1)
- AAGAB (alpha and gamma adaptin binding protein)
- OXCT1 (3-oxoacid CoA-transferase 1)
- APOA1 (apolipoprotein A1)
- FOLH1 (folate hydrolase 1)
- ASB1 (ankyrin repeat and SOCS box containing 1)
- APAF1 (apoptotic peptidase activating factor 1)
- API5 (apoptosis inhibitor 5)
- CDH18 (cadherin 18)
- ATP6V1D (ATPase H+ transporting V1 subunit D)
- CES3 (carboxylesterase 3)
- ZNF862 (zinc finger protein 862)
- H2AZ2 (H2A.Z variant histone 2)
- GML (glycosylphosphatidylinositol anchored molecule like)
- AGXT (alanine--glyoxylate aminotransferase)
- BCAR3 (BCAR3 adaptor protein, NSP family member)
- ALOX12B (arachidonate 12-lipoxygenase, 12R type)
- CASK (calcium/calmodulin dependent serine protein kinase)
- ARMCX6 (armadillo repeat containing X-linked 6)
- TFDP1 (transcription factor Dp-1)
- TIMM17B (translocase of inner mitochondrial membrane 17B)
- GUCY1A2 (guanylate cyclase 1 soluble subunit alpha 2)
- NENF (neudesin neurotrophic factor)
- TXNL4B (thioredoxin like 4B)
- DEGS1 (delta 4-desaturase, sphingolipid 1)
- BABAM2 (BRISC and BRCA1 A complex member 2)
- ANKRD36BP2 (ankyrin repeat domain 36B pseudogene 2)
- CCDC81 (coiled-coil domain containing 81)
- EIF4EBP1 (eukaryotic translation initiation factor 4E binding protein 1)
- ERG (ETS transcription factor ERG)
- ASS1 (argininosuccinate synthase 1)
- OXA1L (OXA1L mitochondrial inner membrane insertase)
- COLGALT2 (collagen beta(1-O)galactosyltransferase 2)
- ZNF821 (zinc finger protein 821)
- RTL10 (retrotransposon Gag like 10)
- DUSP3 (dual specificity phosphatase 3)
- CSTF1 (cleavage stimulation factor subunit 1)
